# CPC017 MCF7 6H-l-733,060 hydrochloride-10.0

Organism: Homo sapiens
Source: Enrichr library LINCS L1000 Chem Pert
Set type: genes differentially expressed after treatment with a drug or compound
Resource: https://clue.io/

Up-regulated or higher (41):
- AAK1 (AP2 associated kinase 1)
- ACTB (actin beta)
- ADCY2 (adenylate cyclase 2)
- ADH5 (alcohol dehydrogenase 5 (class III), chi polypeptide)
- AKR1C3 (aldo-keto reductase family 1 member C3)
- AMOT (angiomotin)
- AMZ2 (archaelysin family metallopeptidase 2)
- AOX1 (aldehyde oxidase 1)
- APOC1 (apolipoprotein C1)
- ARHGAP25 (Rho GTPase activating protein 25)
- ATP6V0C (ATPase H+ transporting V0 subunit c)
- BDH2 (3-hydroxybutyrate dehydrogenase 2)
- BFSP2 (beaded filament structural protein 2)
- BHLHE40 (basic helix-loop-helix family member e40)
- C6orf62 (chromosome 6 open reading frame 62)
- CDC20 (cell division cycle 20)
- CDC45 (cell division cycle 45)
- CDH3 (cadherin 3)
- CEP170 (centrosomal protein 170)
- CIZ1 (CDKN1A interacting zinc finger protein 1)
- CLPX (caseinolytic mitochondrial matrix peptidase chaperone subunit X)
- CLTA (clathrin light chain A)
- DECR2 (2,4-dienoyl-CoA reductase 2)
- DNTTIP2 (deoxynucleotidyltransferase terminal interacting protein 2)
- DPT (dermatopontin)
- EIF4B (eukaryotic translation initiation factor 4B)
- FAM120A (family with sequence similarity 120 member A)
- GMNN (geminin DNA replication inhibitor)
- GNB5 (G protein subunit beta 5)
- KCNK1 (potassium two pore domain channel subfamily K member 1)
- KLHL26 (kelch like family member 26)
- LSM14A (LSM14A mRNA processing body assembly factor)
- NALF2 (NALCN channel auxiliary factor 2)
- NOTCH1 (notch receptor 1)
- NTRK2 (neurotrophic receptor tyrosine kinase 2)
- OXA1L (OXA1L mitochondrial inner membrane insertase)
- PRB1 (proline rich protein BstNI subfamily 1)
- PTGER4 (prostaglandin E receptor 4)
- SPP1 (secreted phosphoprotein 1)
- STX1A (syntaxin 1A)
- TAF4 (TATA-box binding protein associated factor 4)

Down-regulated or lower (10):
ABCB6 ACAA1 FKBP4 KCNJ12 LDHC LPGAT1 NRAS NUBP2 PPP6R1 SLC1A4
